Gene list: Mediators Independently Detects Advanced GSE107104 2
Species: Homo sapiens
Database: Enrichr library RNAseq Automatic GEO Signatures Human
Study: GSE107104
Set type: genes differentially expressed between conditions of a GEO RNA-seq study

Up-regulated or higher (250):
ABCA1, ABCC2, AC013461.1, ACSL1, ACSL4, ADCY3, ADGRF5P1, AGO2, AIM2, ALDH1A2, ANKRD22, APBB1IP, AREG, ARL8B, ARPC5, ASB7, ATF6, ATP11B, ATP6V1C1, B4GALT5, BASP1, BATF, BAZ1A, BCL2A1, BCL6,
BMX, BNIP2, C1QTNF7, CALB1, CAPN13, CCDC69, CD177, CD274, CD44, CD82, CDC42EP3, CDK5RAP2, CEP135, CERT1, CFH, CFLAR, CHD1, CHMP1B2P, CHURC1, CLU, CNIH4, COX15, CPD, CPEB4, CR1,
CREBRF, CRK, CSNK1A1, CTSA, CYP1B1, DCUN1D3, DDX10P1, DUSP1, DUSP3, EIF4E3, ERI1, ETS2, FAM20A, FAM217B, FAM53C, FAM89A, FBXL13, FBXO6, FCGR1A, FCGR1BP, FCGR1CP, FFAR3, FKBP5, FLOT1, FLVCR2,
FNDC3A, FNDC3B, FPR1, FYB1, G0S2, GABRR2, GALNT14, GAS7, GBP1, GK, GNAI3, GRINA, H1-6, H2AC17, H2AC19, H2BC12, H2BC12L, H2BC21, H2BC4, H2BC5, H2BC8, H4C9, HDAC4, HIF1A, HYCC2,
ICAM1, IDNK, IFNAR1, IGF2BP3, IGFLR1, IL10RB, IL18R1, IL18RAP, IL1R2, IL6ST, INSL3, IQGAP1, IRAK3, JAK3, JUNB, KAT6A, KCNH7, KLHL12, KLHL8, KREMEN1, LACTB, LCP1, LIMK2, LONRF2, LONRF3,
LRG1, LRP10, LYN, LYRM1, LYSMD4, MALSU1, MAPK14, MARCHF5, MCEMP1, MCTP2, METTL9, MFF, MIER1, MKNK1, MOB1A, MPZ, MSRB2, MTF1, MTHFD2, MTND4P14, MTND5P32, MXD1, NABP1, NAIP, NAMPT,
NAV3, NFE2, NFE2L2, NFKB1, NFKBIA, NIBAN1, NIPBL, NLRP9P1, NSUN7, NUP58, PAG1, PAPLN, PDE5A, PGS1, PHF21A, PIK3AP1, PLIN5, PPP1R3B, PPP4R1L, PPP4R2, PSTPIP2, RAB20, RAB5IF, RAB8B, RALB,
RASA2, RBM47, RBMS1, RHOT1, RILPL2, RIT1, RP11-147I3.1, RP11-211G3.2, RP11-434D12.1, RP11-548H18.2, RP11-925D8.3, RP3-340B19.5, RP3-347M6.1, RP3-454G6.2, RPL23AP87, RPS15AP16, RSBN1, SAMSN1, SBF2, SBNO2, SCN1B, SDHC, SEPHS2, SERPINA1, SERPINB1,
SH3GLB1, SHOC1, SIPA1L2, SLA, SLC2A3, SLK, SMARCD3, SOCS3, SOD2, SPTSSA, SQOR, ST3GAL4, STAT3, STIL, STOM, SYTL4, TAB2, TCAF2, TCAIM, TIFA, TLK1, TLR5, TMEM167B, TMEM260, TMEM33,
TMEM78, TMEM88, TNIP1, TNPO1, TPST2, TSC22D3, TSHZ3, TSNAX, TWF1, UBE2D1, UBE2J1, UBQLN2, UBXN2B, UBXN4, UGCG, UPP1, USB1, VNN1, WFDC11, WSB1, ZDHHC19, ZNF106, ZNF148, ZNF438, ZNF445

Down-regulated or lower (250):
AAR2 ABCF3 ABI3 AC016549.1 ACAD9 ACAP3 ACCS ACSS1 ADA2 AGRN AKT1 ALG1 ALG3 APEX1 ARMC6 ASPSCR1 ATP13A1 B4GALT7 BAHD1 BCL11A BMF BOP1 BRD9 BYSL C11orf24
C8orf33 CALHM2 CARMIL1 CCDC14 CCN3 CCNJ CCR3 CD1C CD244 CD300E CD4 CD81 CDIP1 CDKN2A CDPF1 CEP85 CHD1L CHI3L2 CHST12 CIRBP CNNM3 CRIP1 CRTAP CWF19L2 CXCR3
CXCR5 DCAF15 DDX39A DOK2 DPP7 DRG2 DUS3L DYNC2I2 EEFSEC EFL1 EHD4 EIF2B5 EIF3B EIF5B ERI3 ESYT1 EXOSC10 FAAH FAAP100 FANCG FARP2 FASTK FBXL6 FGD6 FPGS
GANAB GCDH GCN1 GGA2 GNLY GPS1 GSE1 GZMK H1-10 HAUS7 HECTD3 HGH1 HINT2 HLA-DMB HLA-DPB1 HLA-DRB1 HMGXB3 HNRNPH1 HTT HVCN1 IDH2 IGKV2-28 IL10RA IL11RA ILF3
IMP3 IRF5 ITM2C ITPA KAT2A KIF22 KIF4CP LFNG LRIG1 LRR1 LUC7L MADD MAN1B1 MCM5 MCM7 MCRS1 MEGF6 MEN1 MFNG MLST8 MMS19 MOB2 MPEG1 MRE11 MRPL17
MRPL55 MRPS21 MXD4 MYO1G NAGLU NDUFV1 NFATC2IP NOP53 NRROS NSMF NTMT1 NUDCD3 NUP133 NUP93 ODF2 OGG1 ORMDL1 OSBPL7 P2RY11 PACS2 PAXX PDXP PEX7 PFDN4 PGAP3
PHF1 PIEZO1 PIH1D1 PPIL2 RABGGTA RABGGTB RANGRF RASSF1 RASSF7 RBM14 RCC2 RIPOR1 RNASEH2B RNASEH2C RNF26 RNPS1 RP9 RPL17-C18orf32 RPL22 RPL37A SASH1 SCAMP3 SDHAF1 SEC24C SELENOH
SEPTIN9 SETD1A SGSM3 SIGIRR SIGMAR1 SIVA1 SLC27A4 SLC4A2 SLC5A6 SMPD4 SNHG32 SNRPA1 SPATA17 SPINDOC SRGAP2 ST6GALNAC4 STK25 STRA13 STUB1 SUGP2 SYMPK TAF4 TARBP2 TBC1D9B TBL3
TBX21 TELO2 TENT4A TEX264 TMEM102 TMEM150A TMEM175 TMEM259 TMEM268 TMEM39B TMEM94 TNPO2 TOMM34 TP53I13 TPPP3 TPRN TRBV7-6 TREX1 TRIB2 TRMT2B TRMU TRPV2 TTC21A TTC7A TTYH2
TUBB UBA7 UBFD1 URM1 USP11 USP20 USP28 VARS1 WDR24 WDR33 WDR46 WDR77 WDR81 YDJC ZAP70 ZBTB40 ZDHHC1 ZDHHC16 ZFHX3 ZFYVE19 ZMYM3 ZNF689 ZNF691 ZNF703 ZNF76
